Organism: Mus musculus
Source: Enrichr library Gene Perturbations from GEO
Set type: genes differentially expressed after knockdown, knockout, mutation or overexpression of the named gene
Resource: http://www.ncbi.nlm.nih.gov/geo/

Up-regulated or higher (192):
1700048O20Rik, 2900060B14Rik, 8030474K03Rik, Aard, Acaa2, Acadm, Acsbg1, Akr1cl, Aldh1a1, Arl6ip1, Atp1a1, Atp5mc3, Atp6ap1, C2, Cct8, Cd59a, Cd81, Cdca7, Cers2, Cldn11, Cmas, Cox6c, Coxfa4, Cpe, Cst12,
Cst3, Cst9, Cstb, Cstdc1, Ctnna1, Ctsl, Cyp17a1, Dazap2, Dazl, Dcn, Defb19, Degs1, Drd4, Dynlt3, Egr1, Eif5a, Elavl2, Elovl5, Entpd2, Eppin, Esco2, Exosc8, Fabp3, Fam236c, Fcer1g,
Fntb, Fxyd6, Glb1l2, Gm10029, Gm14594, Gm5941, Gm773, Gprasp2, Gstm2, Gstm6, H2ac10, H2ac11, H2ac12, H2ac13, H2ac15, H2ac22, H2ac7, H3f3b, Hacd3, Hat1, HIST1H2AP, Hmgb2, Hmgcs2, Hmgn5, Hpgd,
Hspa8, Hspd1, Hspe1, Igf2, Ildr2, Inha, Klk1b21, Klk1b22, Klk1b24, Klk1b27, Lamb2, Lcn2, Ldb1, Lgmn, Lsm3, Luc7l3, Mageb4, Magec2, Maged1, Maged2, Map4k1, Mapre1, Mcm5, Meiob, Mgarp,
Mgp, Morf4l2, Mro, Mrpl53, Mrps24, Msmo1, mt-Atp6, mt-Co2, mt-Nd4l, Ndufa1, Nmu, Nt5e, Nxt2, Oat, Olfml2b, Osr2, Pdpn, Pdrg1, Pgrmc1, Pigx, Polr2g, Prelp, Prkacb, Prkra, Prps1,
Prss35, Cap1, Psma2, Ptprv, Pvt1, Rab26os, Rab31, Rad51ap2, Rap1b, Rbmy, Reep1, Rhox13, Rhox2e, Rhox5, Rnaset2b, Rnf130, Rnu6, Rpl10a, Rpl27, Rpl3, Rpl36a, Rpl39, Rps16, Rps27l, Rps4x,
Samd9l, Scara3, Selenoh, Serinc3, Serpina3c, Serpina5, Sfi1, Shbg, Slc25a5, Slc45a3, Slc46a3, Slc6a8, Snhg18, Snrpd3, Sparc, Spink8, Ssr4, Sult1a1, Sumo2, Taf7l, Taf9b, Tbca, Tceal9, Tex101, Tex11,
Timp1, Timp2, Tktl1, Tm9sf5, Tmem114, Tmem176b, Tmem181a, Tst, Uqcrc2, Usp9y, Vcam1, Vkorc1, Wfdc1, Wfdc10, Xlr4a, Ywhab, Zwint

Down-regulated or lower (408):
1700001K23Rik, 1700001O22Rik, 1700003F12Rik, 1700008O03Rik, 1700008P02Rik, 1700009J07Rik, 1700010H22Rik, 1700012A03Rik, 1700012O15Rik, 1700016H13Rik, 1700020A23Rik, 1700020L24Rik, 1700021J08Rik, 1700028D13Rik, 1700028M03Rik, 1700029H14Rik, 1700030N03Rik, 1700037N05Rik, 1700038P13Rik, 1700048F04Rik, 1700060J05Rik, 1700071K01Rik, 1700104B16Rik, 1700120K04Rik, 1700127F24Rik,
2810408A11Rik, 4930405A10Rik, 4930405H06Rik, 4930407I10Rik, 4930408O17Rik, 4930453L07Rik, 4930455G09Rik, 4930486I03Rik, 4930511M06Rik, 4930527E20Rik, 4930528J18Rik, 4930529I22Rik, 4930544D05Rik, 4930564C03Rik, 4930565M07Rik, 4930573C08Rik, 4930578I06Rik, 4931429L15Rik, 4933402J07Rik, 4933402N03Rik, 4933411K16Rik, 4933417G07Rik, Aars2, Abhd16b, Ace3,
Acsbg2, Acsf3, Actg2, Actl11, Actl9, Adam20, Adam21, Adam24, Adam39, Adam6a, Adat2, Adig, Afap1, Afg3l1, Afm, Agpat2, Aif1, Akap3, Akna, Ampd1, Ankef1, Ankmy1, Ankrd45, Ankrd48, Ankrd53,
Ankrd60, Ap2a1, Apobec4, Arf4os, Arl11, Atp6v1e2, BC048562, BC048609, BC048671, BC055111, BC089491, BC100451, Bmi1, Bpifa3, C030013C21Rik, Ca2, Carm1, Casp1, Catsper1, Catsper3, Cby2, Ccdc157, Ccdc159, Ccdc166, Ccdc185,
Ccdc187, Ccdc202, Ccdc27, Ccdc33, Ccdc57, Ccin, Ccl28, Cct8l1, Cd164l2, Cd55, Cdkl3, Cdrt4, Ceacam2, Cert1, Cfap68, Cfap96, Chpt1, Cib4, Cimap1b, Cimap1c, Ckmt2, Clmb, Clmn, Comp, Cpa5,
Cpxm1, Csnk2a2ip, Csrp1, Cstl1, Cyb5d1, Cyp2a12, Cyp4f39, Dcst2, Defb11, Defb14, Defb21, Defb30, Defb33, Dennd6b, Deup1, Dnajb8, Dnmt3l, DUSP13, Dydc2, Dyrk1b, Dyrk4, Elfn1, Emilin2, Eno1b, Entr1,
Erich6b, Erln, F5, Fam167a, Fam170b, Fam187b, Fam20a, Fam219aos, Fam229a, Fam243, Fastkd3, Fbxl15, Fbxo2, Fgd2, Fhdc1, Fimp1, Galm, Gapdhs, Garin1a, Garin3, Garin5b, Gigyf2, Gipr, Git1, Gldnos,
Glt6d1, Gm136, Gm16982, Gm527, Gm5512, Gm614, Gm7008, Gm9937, Gmfg, Gmppb, Got1l1, Gpi1, Grin3b, Gstcd, Gzmn, Hdac11, Hemgn, Herpud2, Hhipl2, Hipk1, Hipk4, Hnf1b, Hoxc9, Iqcf3, Iqcm,
Irx5, Itpripl1, Jund, Kcnu1, Klk1b26, Klk1b5, Klk1b8, Klk1b9, Klkb1, Knstrn, Kpna6, Lamb3, Lats2, Lelp1, Lipf, Lkaaear1, Lmbr1l, Lmntd1, Lmntd2, Lrrc52, Lrrc57, Lrrc74a, Lrrc8b, Lrrd1, Ly6g6c,
Fez1, Map2k7, Mas1, Matcap1, Mbd4, Mbd5, Mcu, Mgat4e, Mgat4f, Mgst2, Mical3, Mmel1, Mroh7, Mroh9, NAT6, Nbr1, Nnmt, Noxred1, Npb, Nqo2, Nudt12os, Nudt16l2, Nutm1, Oplah, Or6aa1,
Osbpl10, Osgin1, Oxct2a, Oxct2b, P3r3urf, Padi6, Paqr9, Parvg, Pcdha12, Pcyt1a, Pdpk1, Pdzk1ip1, Peds1, Pemt, Pex16, Pfn3, Pgrmc2, Phospho1, Picalm, Pip5kl1, Pkd1l3, Pla2g10, Pmfbp1, Pmvk, Pnp2,
Ppm1j, Prkcd, Prm3, Proc, Prr30, Prss52, Prss54, Prss55, Prss58, Ptar1, Pth2r, R3hcc1, Rasal1, Rec8, Reep6, Rin1, Rmnd1, Rn18s, Rnf25, Rogdi, Ror2, Rundc3a, Rxra, Samt3, Saxo5,
Sec23a, Sema4a, Serac1, Serp2, Sgf29, Sgms2, Shisa7, Slamf9, Slc35g3, Slc36a1, Slc36a3, Slc39a12, Slc39a4, Slc5a4b, Slc9a1, Slfnl1, Smcp, Smim33, Snn, Socs7, Spata18, Spata21, Spata25, Spata2l, Spata3,
Spata31d1a, Spata31d1c, Spata31d1d, Spata31e2, Spata31e5, Spata32, Spatc1, Spem2, Spmap2, Spmap2l, Spmip3, Spmip4, Spmip5, Spmip6, Spmip8, Spmip9, Sppl2c, Spsb2, Spta1, Srgap1, Srxn1, Stard10, Syce1, Tas1r1, Tbc1d21,
Tead2, Tekt5, Tektip1, Tektl1, Tex35, Tex38, Tex44, Tex46, Tfam, Tfb1m, Thumpd1, Tle3, Tmc5, Tmco5b, Tmem191, Tmem239, Tmem269, Tmem270, Tmem53, Tmem81, Tmod1, Tmod4, Tpte, Trim42, Trim80,
Trp53tg5, Tsks, Tssk4, Tssk6, Ttc21a, Ttc24, Ttll10, Ttll2, Ttll8, Ttll9, Txndc2, Ube2g2, Ubl4b, Ubqln5, Ubqlnl, Ubxn8, Usp50, Vars1, Vasp, Vwa5b1, Wbp2nl, Wbscr25, Wdr13, Xrra1, Yipf7,
Zan, Zdhhc19, Zdhhc25, Zfp474, Zmynd15, Znrf4, Zp3r, Zscan5b

Gene list: Nsun2 KO mouse GSE39480 sample 2516
Study: GSE39480
